Gene list: CPC006 MCF7 6H-wortmannin-10.0
Species: Homo sapiens
Database: Enrichr library LINCS L1000 Chem Pert
Set type: genes differentially expressed after treatment with a drug or compound
Resource: https://clue.io/

Up-regulated or higher (115):
- DNMT3L (DNA methyltransferase 3 like)
- TAF1A (TATA-box binding protein associated factor, RNA polymerase I subunit A)
- EDEM2 (ER degradation enhancing alpha-mannosidase like protein 2)
- HESX1 (HESX homeobox 1)
- BAG4 (BAG cochaperone 4)
- GSTZ1 (glutathione S-transferase zeta 1)
- CTRB2 (chymotrypsinogen B2)
- CAPN1 (calpain 1)
- EPHA3 (EPH receptor A3)
- FAM90A1 (family with sequence similarity 90 member A1)
- CCKBR (cholecystokinin B receptor)
- GAR1 (GAR1 ribonucleoprotein)
- CCNA2 (cyclin A2)
- GLRX (glutaredoxin)
- NPDC1 (neural proliferation, differentiation and control 1)
- SYNE2 (spectrin repeat containing nuclear envelope protein 2)
- TRIM13 (tripartite motif containing 13)
- GPER1 (G protein-coupled estrogen receptor 1)
- NCR3 (natural cytotoxicity triggering receptor 3)
- CYTH2 (cytohesin 2)
- INE1 (inactivation escape 1)
- BIRC2 (baculoviral IAP repeat containing 2)
- MFSD1 (major facilitator superfamily domain containing 1)
- ARFGEF1 (ARF guanine nucleotide exchange factor 1)
- ARHGEF5 (Rho guanine nucleotide exchange factor 5)
- CYBB (cytochrome b-245 beta chain)
- DACT1 (dishevelled binding antagonist of beta catenin 1)
- RASGRF1 (Ras protein specific guanine nucleotide releasing factor 1)
- FERMT2 (FERM domain containing kindlin 2)
- GTF2H3 (general transcription factor IIH subunit 3)
- DPM2 (dolichyl-phosphate mannosyltransferase subunit 2, regulatory)
- CAPN10 (calpain 10)
- ELAC2 (elaC ribonuclease Z 2)
- AHCYL2 (adenosylhomocysteinase like 2)
- CD33 (CD33 molecule)
- CDC45 (cell division cycle 45)
- ADH5 (alcohol dehydrogenase 5 (class III), chi polypeptide)
- CUL5 (cullin 5)
- SORBS3 (sorbin and SH3 domain containing 3)
- AP3S2 (adaptor related protein complex 3 subunit sigma 2)
- COPZ1 (coat protein complex I subunit zeta 1)
- BUB1 (BUB1 mitotic checkpoint serine/threonine kinase)
- FBXO11 (F-box protein 11)
- AIPL1 (AIP like 1 HSP90 co-chaperone)
- BBS10 (Bardet-Biedl syndrome 10)
- CLEC4A (C-type lectin domain family 4 member A)
- CCZ1 (CCZ1 vacuolar protein trafficking and biogenesis associated)
- HIGD2A (HIG1 hypoxia inducible domain family member 2A)
- CFH (complement factor H)
- CCL25 (C-C motif chemokine ligand 25)
- NOL3 (nucleolar protein 3)
- TP53 (tumor protein p53)
- EPS15 (epidermal growth factor receptor pathway substrate 15)
- HIGD1B (HIG1 hypoxia inducible domain family member 1B)
- LOXL1 (lysyl oxidase like 1)
- LTF (lactotransferrin)
- CD40 (CD40 molecule)
- CD44 (CD44 molecule (IN blood group))
- BLOC1S1 (biogenesis of lysosomal organelles complex 1 subunit 1)
- CACNA1D (calcium voltage-gated channel subunit alpha1 D)
- RAD50 (RAD50 double strand break repair protein)
- PDLIM2 (PDZ and LIM domain 2)
- GTF2E2 (general transcription factor IIE subunit 2)
- PKP3 (plakophilin 3)
- GRM4 (glutamate metabotropic receptor 4)
- FZD2 (frizzled class receptor 2)
- CDC14B (cell division cycle 14B)
- VWA7 (von Willebrand factor A domain containing 7)
- TLCD3A (TLC domain containing 3A)
- CRISP1 (cysteine rich secretory protein 1)
- CCT6A (chaperonin containing TCP1 subunit 6A)
- ITPR1 (inositol 1,4,5-trisphosphate receptor type 1)
- NCK2 (NCK adaptor protein 2)
- HCCS (holocytochrome c synthase)
- EBP (EBP cholestenol delta-isomerase)
- SPACA9 (sperm acrosome associated 9)
- MTMR7 (myotubularin related protein 7)
- ARID1A (AT-rich interaction domain 1A)
- REG1CP (regenerating family member 1 gamma, pseudogene)
- RABL6 (RAB, member RAS oncogene family like 6)
- AKR1C2 (aldo-keto reductase family 1 member C2)
- NVL (nuclear VCP like)
- NR1I2 (nuclear receptor subfamily 1 group I member 2)
- AK2 (adenylate kinase 2)
- HK1 (hexokinase 1)
- CAMK2B (calcium/calmodulin dependent protein kinase II beta)
- APRT (adenine phosphoribosyltransferase)
- AICDA (activation induced cytidine deaminase)
- ENTREP3 (endosomal transmembrane epsin interactor 3)
- HRH3 (histamine receptor H3)
- DBP (D-box binding PAR bZIP transcription factor)
- ADAM17 (ADAM metallopeptidase domain 17)
- ADCYAP1 (adenylate cyclase activating polypeptide 1)
- FBXO9 (F-box protein 9)
- APOC1 (apolipoprotein C1)
- HTRA2 (HtrA serine peptidase 2)
- PROS1 (protein S)
- CALU (calumenin)
- GREM2 (gremlin 2, DAN family BMP antagonist)
- TWF2 (twinfilin actin binding protein 2)
- NOTCH1 (notch receptor 1)
- BLNK (B cell linker)
- FXN (frataxin)
- MAP2K2 (mitogen-activated protein kinase kinase 2)
- ACAA2 (acetyl-CoA acyltransferase 2)
- AKAP13 (A-kinase anchoring protein 13)
- FCN1 (ficolin 1)
- PAGR1 (PAXIP1 associated glutamate rich protein 1)
- NRSN2 (neurensin 2)
- FKBP1A (FKBP prolyl isomerase 1A)
- ANXA2P2 (annexin A2 pseudogene 2)
- NRXN3 (neurexin 3)
- FDFT1 (farnesyl-diphosphate farnesyltransferase 1)
- H2BC8 (H2B clustered histone 8)
- ARID5B (AT-rich interaction domain 5B)

Down-regulated or lower (52):
- ABCG1 (ATP binding cassette subfamily G member 1)
- ABHD2 (abhydrolase domain containing 2, acylglycerol lipase)
- ACAA1 (acetyl-CoA acyltransferase 1)
- ACOT7 (acyl-CoA thioesterase 7)
- ACOX1 (acyl-CoA oxidase 1)
- ALX4 (ALX homeobox 4)
- ANXA11 (annexin A11)
- AOX1 (aldehyde oxidase 1)
- APBA2 (amyloid beta precursor protein binding family A member 2)
- APOOL (apolipoprotein O like)
- ARL1 (ARF like GTPase 1)
- ATXN2L (ataxin 2 like)
- BSPRY (B-box and SPRY domain containing)
- BTD (biotinidase)
- CAPG (capping actin protein, gelsolin like)
- CCND3 (cyclin D3)
- CD22 (CD22 molecule)
- CHI3L1 (chitinase 3 like 1)
- CHMP6 (charged multivesicular body protein 6)
- CILP (cartilage intermediate layer protein)
- CLPTM1 (CLPTM1 regulator of GABA type A receptor forward trafficking)
- CPNE3 (copine 3)
- CRYZL1 (crystallin zeta like 1)
- CXCR4 (C-X-C motif chemokine receptor 4)
- DDX28 (DEAD-box helicase 28)
- DPP6 (dipeptidyl peptidase like 6)
- EED (embryonic ectoderm development)
- ENDOU (endonuclease, poly(U) specific)
- FBXO9 (F-box protein 9)
- FTCD (formimidoyltransferase cyclodeaminase)
- GABRE (gamma-aminobutyric acid type A receptor subunit epsilon)
- GBP1 (guanylate binding protein 1)
- GRIA3 (glutamate ionotropic receptor AMPA type subunit 3)
- GRM2 (glutamate metabotropic receptor 2)
- HEBP1 (heme binding protein 1)
- HLF (HLF transcription factor, PAR bZIP family member)
- HLTF (helicase like transcription factor)
- IGSF3 (immunoglobulin superfamily member 3)
- ITSN1 (intersectin 1)
- KLHL21 (kelch like family member 21)
- LPGAT1 (lysophosphatidylglycerol acyltransferase 1)
- MELK (maternal embryonic leucine zipper kinase)
- MYO1F (myosin IF)
- NUSAP1 (nucleolar and spindle associated protein 1)
- PPP2R5A (protein phosphatase 2 regulatory subunit B'alpha)
- PSMG1 (proteasome assembly chaperone 1)
- RNMT (RNA guanine-7 methyltransferase)
- RXYLT1 (ribitol xylosyltransferase 1)
- TMEM109 (transmembrane protein 109)
- WNT6 (Wnt family member 6)
- XPNPEP2 (X-prolyl aminopeptidase 2)
- ZNF586 (zinc finger protein 586)
